Organism: Homo sapiens
Source: Enrichr library LINCS L1000 Chem Pert Consensus Sigs
Set type: genes differentially expressed after treatment with a drug or compound
Resource: https://maayanlab.cloud/sigcom-lincs/#/Download

Up-regulated or higher (249):
TOR1B PCOLCE2 AK1 EGR1 MYCBP LTA4H STX1A ABHD3 CCND3 RPS6KA1 CRLF3 ISG15 EBNA1BP2 G0S2 TRAPPC4 L1CAM STUB1 HMG20B AQP3 GDE1 PRDX1 MICB ACAD8 ATP1B1 TOB1
PIK3CD RUVBL2 UBE2N PCDH9 AMDHD2 AAMDC PDLIM3 VGF TFRC SUN1 WWC1 NELL2 RAD9A SNCA PDE6D ABCA7 BSG PIN1 FOSB MLF1 POLR1D PNPLA2 OAT CD4 FBLN5
CHI3L1 WIPI1 IFI6 DCXR NECAP2 GNA11 MTRR ADIPOR1 CFD HOMER1 GLRX DSTN CAV2 TPCN1 C1QB MCOLN1 LIMCH1 DHRS11 MICAL2 TSPAN4 JUNB SPIB MRPS10 KCTD12 ACOT7
GPX3 FABP5 ACSL3 CREG1 NR4A2 IQGAP2 GGCT FAM107A POP5 ABCG1 ARFIP2 EZR IDH3A IMPA1 HEBP1 FAM117A MAGEB2 BLVRB SCPEP1 ALOX5AP CASP10 AKAP12 SDHAF3 GCDH ZNF331
IER3 TUBB4A PRPF4 IFT57 FUCA1 SST HSDL2 DNAJB1 PNP WFS1 PLA2G15 NFE2L3 DUSP5 HLA-DQA1 AVPI1 PRKCZ NOSIP HSPA2 PDCD6 MAST3 IL11 GRN SGPP1 CDK5RAP3 HAMP
CXCL14 MPC1 MYBPC1 GLS LRRN3 PLA2G2A NEU1 ITGA3 SRD5A1 DLD TNFSF10 GEM MLEC RGS2 CD9 PREPL SLC17A7 CALR KRT18 TGFB1 MAGEA12 IFI44L SERPINE1 TRIM36 ITM2A
ARHGAP29 SIGIRR SIX1 NME7 DIPK1A ABCG2 GPD1L ABCF3 CITED2 CHKA SSX1 PON3 TUFT1 CD14 CYB5R1 NLRP2 NQO2 CALCOCO2 AP1S1 TUBA4A UCP2 FOS CA2 PCMT1 LIMA1
MAGEA3 FYB1 MSRB1 HSPA1A MAGEA1 RAB11FIP1 GMCL1 CTSZ DHRS2 ZDHHC11 RGS10 MICALL2 GPN3 ST3GAL5 COG5 SLC31A1 SGK1 STXBP1 GOT1 NR4A1 NAT1 C1QA ADH1B RAB5C TSPAN13
TMCO1 TNNT1 HPCAL1 SOAT1 IL32 CTR9 SLC25A4 VAMP7 CDKN1C CCN1 MDH1 SNAP25 HERC5 ANOS1 ATP6V1D PTPN1 TKTL1 MAN1C1 BZW2 ARHGEF3 PLCB3 ARHGEF18 ETHE1 KRT7 INSIG1
FADS3 FABP4 NAPA UCHL3 LIPA SAR1B MAGEA6 CPD HSPB8 CA4 MT1X CCK TAX1BP1 IL2RG SLC46A3 SPTAN1 CTH CD36 TIGAR TMEM259 PDP1 FCGBP CHST12 IFIT1

Down-regulated or lower (248):
NFKBIA HEPH PSCA GRIA2 SQLE SERPINB2 NETO2 PRSS23 GABPB1 NRIP1 DLK1 MMP11 LPAR1 MCTP1 UCHL1 EIF1AY TSC22D3 NID1 LOX GZMB ECM1 USP22 GBE1 ZNF512B PRR7
SMAGP PDIA3 ALDH3A1 CLEC11A MEIS1 COL6A2 TRIP6 FZD10 PLCB4 SRPX2 STC2 DACH1 TCERG1 VCAN KIF5B S100P FADS2 GSAP PIR KLK6 ADNP CEACAM6 BCL6 LPGAT1 DPYSL3
PELI2 KLK10 FBXW4 EFS NCOA2 ALDH5A1 PPP2R3C FOXM1 MARCKSL1 CDK2AP1 MAP4K4 STAT6 ELOVL6 SLC7A1 BEX4 CREBBP CLIC1 SLC7A11 VGLL4 ERBB2 TLK1 QPRT MDK CDK4 TP53
DUSP4 NKG7 FXYD3 ZFP36L2 ALCAM RGS5 TP53I3 CXCL8 OBSL1 AKR1C2 ITGB5 USP9Y CXCL3 MSMB ELOVL1 S100A8 TPBG ANP32B CHL1 PDZRN3 ASCL1 DCLK1 PENK MT1M IGFBP5
GATAD1 UBE2E3 PRC1 DLG5 TNFAIP6 ZBTB10 ISG20 ZBED1 HMGB2 RBMX ID4 ARAP2 TBL1X KIF5C TGFB1I1 RAB13 DTX4 PCBD1 MICALL1 MSLN HDGF PATZ1 BAZ1A ZSCAN31 SPAG7
KRT19 ZNF532 UBE2C DCTD COMT TMPRSS4 REV3L SCUBE2 SETBP1 CYP4B1 GPX2 ZBTB38 WEE1 ARHGEF2 SCMH1 TYMS SMARCA4 AKAP8 NRCAM PLAGL1 GDF15 ZHX2 PON2 SCRN1 BEX1
CA12 DUSP3 GREM1 LAMC1 USP6NL CD200 AVEN PARP2 ECPAS SIAH2 GREB1 FST SELE HOXB2 SORD NBN SOX17 CKS2 LMO2 SERPINA1 NPY1R PIK3C2B COL6A3 MYB UGDH
RIPK2 MGST2 SALL1 NFKB1 FADS1 BASP1 COL1A2 BTG1 NUP62 NSD2 DRAM1 S100A12 UBE2E1 F13A1 ALDH1A1 HMGA2 LRIG1 CEACAM5 ABCC1 MAPK1IP1L PIK3IP1 ABCC4 MLLT11 HMGB3 ACKR3
JMJD1C GPX7 SINHCAF XBP1 MAP3K8 ISLR LRRC41 CD93 SPON2 NID2 SLC16A2 COL5A2 MRPS16 IFITM3 PTX3 PUF60 ATP9A DNAJA3 DCHS1 BCL11A TSPYL5 PF4 KAT6B ACAT2 TCF12
PLXNC1 SFRP1 KCNE4 TPM1 RCN1 GAS2 SLC2A10 GPX1 PPIF BRD1 AMMECR1 BAZ2B ESR1 CDKN1B THBS1 KHNYN SENP6 AKR1C1 KEAP1 ELF4 BDH2 CCNB2 MECOM

Gene list: BG-1003
